Organism: Homo sapiens
Source: Enrichr library RNAseq Automatic GEO Signatures Human
Set type: genes differentially expressed between conditions of a GEO RNA-seq study

Up-regulated or higher (249):
ABHD14B, ABL1, AC090283.3, ACAT1, ACTR2, ADRB1, AGFG2, AL589743.1, ANGPT1, ANKRD20A9P, ARHGEF28, ARLN, ARMC9, ARRDC2, ARSB, ATE1, B2M, BCAS1, BCL3, BHLHE40, BMERB1, BP-21264C1.1, C1D, CABYR, CAMK1D,
CASP7, CAT, CBLN3, CCDC8, CDIN1, CEBPD, CES2, CFH, COL3A1, COL5A2, CPNE8, CREM, CRTAC1, CRYZ, CSNK1A1, CTC-575D19.1, CTSL, CYP4F22, CYTH3, DBP, DCAF6, DCN, DDX39AP1, DENND4A, DGLUCY,
DIRAS2, DNM1P17, DSPP, DUXAP8, DUXAP9, EEF1A1P6, EEF1AKMT3, EEF2, EMILIN1, EMP1, ERCC1, ERO1A, ESYT2, ETHE1, FOXC1, FOXJ2, FPGT, FTH1, GAS2L1, GFY, GMDS, GUCY2F, GYPE, GYS1, H2AJ,
HADHB, HAP1, HIC1, HLA-DRB1, HOPX, HOXA6, HOXB13, HOXB4, HOXC10, HOXC4, HOXC5, HOXC6, HOXC8, HOXC9, HPS1, HRCT1, HSD11B1, HSD17B1, HSD17B11, HTR2B, IBSP, IDUA, IFI35, IL13RA1, INTS14,
ITGA10, ITGA4, ITIH5, ITPRID2, KCTD18, KLF9, KLHDC10, KRT10, KRT12, KRT20, KRT222, KRT223P, KRT23, KRT24, KRT25, KRT27, KRT28, KRTAP4-11, KRTAP4-4, KRTAP9-1, KTN1, LDHAP7, LETMD1, LGALS3, LIF,
LLNLR-285B5.1, LRP10, LUM, MATK, MBNL1, MCTP2, MEGF11, MLLT6, MPI, MR1, MRPS10, MTMR11, MTUS1, MYH13, MYH4, MYL12B, NBEAP3, NCR3LG1, NDFIP1, NEK9, NFATC2, NFIX, NPRL3, NR1D1, NR4A2,
NSMCE1, NUPR1, NXT2, ODAD1, OR7E116P, OSMR, PARP16, PARP4, PDE8A, PEDS1, PEG3, PGK1, PHLDB3, PLOD1, PLP2, PLPP3, PMFBP1, PPFIBP1, PPP2R5C, PRAME, PRELID2, PRICKLE4, PTHLH, RAC1P1, RASL11A,
RDH10, RELA, RERG, RETSAT, RIN1, RP11-1281K21.1, RP11-241F15.1, RP11-834C11.12, RP5-1028K7.3, RPL26, RPL32, RPL4, RPS26P4, RPS4X, RPS6KB1, RUNX3, RWDD2B, RXRB, SEPTIN7P3, SERPINF1, SFMBT2, SH2D1A, SH3RF2, SHOX, SLC24A1,
SLC25A6, SLC51B, SMIM3, SMOC2, SNED1, SNX18P12, SNX18P13, SNX18P26, SOCS5, SPAAR, SPARCL1, SPG21, SPINK2, SPP1, SPTSSA, SSH1, TBX2, TCF21, TEKT4P2, TENM1, THG1L, THSD4, TM4SF1, TMEM117, TMEM87B,
TNFRSF10D, TRAV38-2DV8, TRAV39, TRAV8-2, TRIM16, TRIM4, TRIM69, TYK2, UBTD1, USE1, USP12, VARS2, VMP1, WDR55, WNT5A, ZBTB38, ZFAND5, ZFP69, ZIM2, ZNF37A, ZNF41, ZNF471, ZNF667, ZSCAN5A

Down-regulated or lower (250):
AASS, ABLIM1, ACP2, ACTB, ACVR2B, ADGRV1, ADH5, AGPS, AKIRIN1, ALDH2, ALDH4A1, ANO5, ANP32E, AP1S2, API5, ARHGEF11, ARHGEF26, ARID3B, ATP1A1, ATP1B2, AZIN1, BCAS2, BEX5, BIN1, C17orf75,
C1orf226, CA8, CACHD1, CACNA1S, CARHSP1, CBX2, CCDC14, CDC25A, CDC6, CECR2, CENPF, CENPU, CENPV, CEP85, CHCHD7, CHD1, CHEK1, CLIC4, CLSPN, CNKSR1, COBLL1, CPZ, CSRP2, CTNNB1, CUX2,
CXADR, CXXC5, CYP27C1, CYP2C8, CYYR1, DCBLD2, DDR1, DDX20, DES, DHX9, DLG3, DNTTIP2, DOCK4, DRC8, DSC2, DTL, EIF1AX, EIF4EBP2, ELOA, ENAH, ENO2, ENPP4, EPDR1, FAM111B, FHL2,
FNBP1L, FOXP1, FRMD4A, FSCN1, FUS, G3BP2, GALNT8, GNAI2, GPR37, H3-3A, HDAC2, HIF1A, HMGB3, HMGN1, HNRNPU, IDH2, IFFO1, IGF1R, IGF2BP1, INPP5F, IPO9, IRS2, ITGA7, JUP, KBTBD8,
KCTD3, KDM1A, KLHL7, KNTC1, KPNA2, LARGE1, LDB2, LIN28A, LIN28B, LLGL2, LMO4, LRRC40, LRRC9, LRRCC1, MAGED4, MAGED4B, MAGEL2, MAP3K1, MAPK6, MARCKSL1, MAST4, MASTL, MCM10, MCM7, MDC1,
MEX3A, MFHAS1, MID2, MIDN, MOB4, MYBL2, MYCN, MYH10, NASP, NECAB1, NECTIN3, NLK, NOS1AP, NR6A1, NRAS, NSL1, NSUN7, NT5DC2, NUDT10, NUDT15, NUP133, NYNRIN, ODAD2, ORC1, OSBPL7,
OSBPL9, OXCT1, PARP8, PATZ1, PCYT1B, PDE3A, PDE4DIP, PDE7A, PELI1, PID1, PKD1P5, PLAG1, PLCG1, PLEKHO1, PLS3, PLXND1, POGK, POLR3C, PPP2R1B, PPP4R1, PRKD1, PRKD3, PRRC2C, PRUNE2, PSMB2,
PTBP2, PTER, RAB3IP, RAD51, RAD51AP1, RAI14, RALGPS2, RBBP7, RBM8A, RERE, RPA2, RRN3P1, RTKN2, SCG5, SEL1L3, SELENOP, SEPTIN9, SINHCAF, SLC13A3, SLC19A2, SLC25A13, SMARCB1, SMARCC1, SMC1A, SMC3,
SNX7, SRP9, SRSF10, STIL, SYNE2, TDG, TENM3, TLE1, TM6SF2, TMEM108, TMEM167A, TMEM178A, TMEM25, TMEM74, TMEM98, TNPO1, TRAF4, TRIM33, TRIM71, TSPAN11, TSPAN14, TSPAN6, TSTD1, TUBB, UBE2T,
UCHL1, UTRN, VANGL2, WDR6, YBX1, YWHAQ, ZNF154, ZNF320, ZNF334, ZNF423, ZNF426, ZNF431, ZNF518A, ZNF532, ZNF559, ZNF614, ZNF620, ZNF626, ZNF649, ZNF710, ZNF724, ZNF785, ZNF826P, ZNF90, ZNF93

Gene list: Mswi Smarcb1 Smarcb1-Null Settings GSE124903 10
Study: GSE124903
